Organism: Homo sapiens
Source: Harmonizome dataset Tahoe Therapeutics Tahoe 100M Perturbation Atlas
Set type: drug perturbation
Association: gene-drug perturbation associations by differential expression of gene following drug perturbation
Measurement: gene expression by RNA-seq

Increased expression (100):
- JMJD1C (jumonji domain containing 1C)
- AREG (amphiregulin)
- HMGA2 (high mobility group AT-hook 2)
- PDE4D (phosphodiesterase 4D)
- RPS12 (ribosomal protein S12)
- RRM2 (ribonucleotide reductase regulatory subunit M2)
- YAP1 (Yes1 associated transcriptional regulator)
- ERC1 (ELKS/RAB6-interacting/CAST family member 1)
- ANKRD17 (ankyrin repeat domain 17)
- RPL37A (ribosomal protein L37a)
- HERC4 (HECT and RLD domain containing E3 ubiquitin protein ligase 4)
- SCD (stearoyl-CoA desaturase)
- PDGFC (platelet derived growth factor C)
- RPS3 (ribosomal protein S3)
- VMP1 (vacuole membrane protein 1)
- INTS6 (integrator complex subunit 6)
- HIVEP2 (HIVEP zinc finger 2)
- SEMA3C (semaphorin 3C)
- RTN4 (reticulon 4)
- NHSL1 (NHS like 1)
- RCOR1 (REST corepressor 1)
- DENND5A (DENN domain containing 5A)
- TPT1 (tumor protein, translationally-controlled 1)
- ASPH (aspartate beta-hydroxylase)
- PITPNC1 (phosphatidylinositol transfer protein cytoplasmic 1)
- USP34 (ubiquitin specific peptidase 34)
- DIP2B (DIP2 acetate--CoA ligase B (putative))
- MBD5 (methyl-CpG binding domain protein 5)
- GAPDH (glyceraldehyde-3-phosphate dehydrogenase)
- ZSWIM6 (zinc finger SWIM-type containing 6)
- WNK1 (WNK lysine deficient protein kinase 1)
- WWOX (WW domain containing oxidoreductase)
- RPL27 (ribosomal protein L27)
- ARID1A (AT-rich interaction domain 1A)
- ARHGEF11 (Rho guanine nucleotide exchange factor 11)
- IGF2BP3 (insulin like growth factor 2 mRNA binding protein 3)
- IMMP2L (inner mitochondrial membrane peptidase subunit 2)
- LRMDA (leucine rich melanocyte differentiation associated)
- ZFAND3 (zinc finger AN1-type containing 3)
- ANKRD12 (ankyrin repeat domain 12)
- RPS29 (ribosomal protein S29)
- PCDH9 (protocadherin 9)
- ZEB1 (zinc finger E-box binding homeobox 1)
- TBL1XR1 (TBL1X/Y related 1)
- AGAP1 (ArfGAP with GTPase domain, ankyrin repeat and PH domain 1)
- KDM4C (lysine demethylase 4C)
- CCSER1 (coiled-coil serine rich protein 1)
- TAS2R14 (taste 2 receptor member 14)
- RAD51B (RAD51 paralog B)
- APLP2 (amyloid beta precursor like protein 2)
- GSK3B (glycogen synthase kinase 3 beta)
- NEBL (nebulette)
- CAMKMT (calmodulin-lysine N-methyltransferase)
- RPS2 (ribosomal protein S2)
- EPHA6 (EPH receptor A6)
- TNRC18 (trinucleotide repeat containing 18)
- SPATS2 (spermatogenesis associated serine rich 2)
- PRELID2 (PRELI domain containing 2)
- WDPCP (WD repeat containing planar cell polarity effector)
- KDM2A (lysine demethylase 2A)
- ATXN2 (ataxin 2)
- RPL28 (ribosomal protein L28)
- PIK3R3 (phosphoinositide-3-kinase regulatory subunit 3)
- ANKS1B (ankyrin repeat and sterile alpha motif domain containing 1B)
- BRD2 (bromodomain containing 2)
- AKAP13 (A-kinase anchoring protein 13)
- BABAM2 (BRISC and BRCA1 A complex member 2)
- MCL1 (MCL1 apoptosis regulator, BCL2 family member)
- RPL37 (ribosomal protein L37)
- ZNF638 (zinc finger protein 638)
- ARL15 (ARF like GTPase 15)
- RPL13A (ribosomal protein L13a)
- ATP11A (ATPase phospholipid transporting 11A)
- SRRM2 (serine/arginine repetitive matrix 2)
- TFPI (tissue factor pathway inhibitor)
- CAMSAP2 (calmodulin regulated spectrin associated protein family member 2)
- CEP192 (centrosomal protein 192)
- KMT2C (lysine methyltransferase 2C)
- RPLP2 (ribosomal protein lateral stalk subunit P2)
- LRBA (LPS responsive beige-like anchor protein)
- DENND1A (DENN domain containing 1A)
- PHC3 (polyhomeotic homolog 3)
- FAM193A (family with sequence similarity 193 member A)
- GNB1 (G protein subunit beta 1)
- KPNA4 (karyopherin subunit alpha 4)
- RPL3 (ribosomal protein L3)
- ARID1B (AT-rich interaction domain 1B)
- AKT3 (AKT serine/threonine kinase 3)
- RPL9 (ribosomal protein L9)
- RPL11 (ribosomal protein L11)
- PFN1 (profilin 1)
- POLR2A (RNA polymerase II subunit A)
- UBAP2 (ubiquitin associated protein 2)
- KMT2D (lysine methyltransferase 2D)
- ASXL1 (ASXL transcriptional regulator 1)
- TMEM41B (transmembrane protein 41B)
- RIMKLB (ribosomal modification protein rimK like family member B)
- RICTOR (RPTOR independent companion of MTOR complex 2)
- NDUFV2 (NADH:ubiquinone oxidoreductase core subunit V2)
- LPP (LIM domain containing preferred translocation partner in lipoma)

Decreased expression (100):
- TMSB10 (thymosin beta 10)
- VIM (vimentin)
- BIRC3 (baculoviral IAP repeat containing 3)
- NPM1 (nucleophosmin 1)
- HSP90B1 (heat shock protein 90 beta family member 1)
- ALDH1A1 (aldehyde dehydrogenase 1 family member A1)
- HSPD1 (heat shock protein family D (Hsp60) member 1)
- FTL (ferritin light chain)
- MMP12 (matrix metallopeptidase 12)
- PTMA (prothymosin alpha)
- TMEM123 (transmembrane protein 123)
- HSPA5 (heat shock protein family A (Hsp70) member 5)
- HNRNPU (heterogeneous nuclear ribonucleoprotein U)
- PABPC1 (poly(A) binding protein cytoplasmic 1)
- DST (dystonin)
- TXNRD1 (thioredoxin reductase 1)
- SERPINB2 (serpin family B member 2)
- CLDN1 (claudin 1)
- AHNAK (AHNAK nucleoprotein)
- HSP90AB1 (heat shock protein 90 alpha family class B member 1)
- NAP1L1 (nucleosome assembly protein 1 like 1)
- HSP90AA1 (heat shock protein 90 alpha family class A member 1)
- PCDH7 (protocadherin 7)
- CELF2 (CUGBP Elav-like family member 2)
- PRKDC (protein kinase, DNA-activated, catalytic subunit)
- PLK2 (polo like kinase 2)
- CDK6 (cyclin dependent kinase 6)
- CCT6A (chaperonin containing TCP1 subunit 6A)
- RPLP1 (ribosomal protein lateral stalk subunit P1)
- LMO7 (LIM domain 7)
- ERBB4 (erb-b2 receptor tyrosine kinase 4)
- TEAD1 (TEA domain transcription factor 1)
- ERRFI1 (ERBB receptor feedback inhibitor 1)
- CCT4 (chaperonin containing TCP1 subunit 4)
- CALM2 (calmodulin 2)
- CANX (calnexin)
- ACTR2 (actin related protein 2)
- EDN1 (endothelin 1)
- OXR1 (oxidation resistance 1)
- CALR (calreticulin)
- HNRNPA2B1 (heterogeneous nuclear ribonucleoprotein A2/B1)
- HDLBP (high density lipoprotein binding protein)
- MYL12B (myosin light chain 12B)
- SLC38A1 (solute carrier family 38 member 1)
- FSTL5 (follistatin like 5)
- SEMA3A (semaphorin 3A)
- EIF4G2 (eukaryotic translation initiation factor 4 gamma 2)
- RAB1A (RAB1A, member RAS oncogene family)
- EIF4G1 (eukaryotic translation initiation factor 4 gamma 1)
- CCND1 (cyclin D1)
- ZNF804A (zinc finger protein 804A)
- KPNB1 (karyopherin subunit beta 1)
- EIF2AK1 (eukaryotic translation initiation factor 2 alpha kinase 1)
- RPS24 (ribosomal protein S24)
- TOP2A (DNA topoisomerase II alpha)
- LMAN1 (lectin, mannose binding 1)
- RAD21 (RAD21 cohesin complex component)
- RPL34 (ribosomal protein L34)
- SMURF2 (SMAD specific E3 ubiquitin protein ligase 2)
- RSL1D1 (ribosomal L1 domain containing 1)
- YBX1 (Y-box binding protein 1)
- DDX5 (DEAD-box helicase 5)
- HMGB1 (high mobility group box 1)
- MATR3 (matrin 3)
- LRRTM4 (leucine rich repeat transmembrane neuronal 4)
- LDHA (lactate dehydrogenase A)
- DEK (DEK proto-oncogene)
- YWHAZ (tyrosine 3-monooxygenase/tryptophan 5-monooxygenase activation protein zeta)
- TAF1D (TATA-box binding protein associated factor, RNA polymerase I subunit D)
- KDM3A (lysine demethylase 3A)
- PJA2 (praja ring finger ubiquitin ligase 2)
- NARS1 (asparaginyl-tRNA synthetase 1)
- CCT5 (chaperonin containing TCP1 subunit 5)
- EGLN1 (egl-9 family hypoxia inducible factor 1)
- RACK1 (receptor for activated C kinase 1)
- LDHB (lactate dehydrogenase B)
- RPLP0 (ribosomal protein lateral stalk subunit P0)
- LRPPRC (leucine rich pentatricopeptide repeat containing)
- BTG3 (BTG anti-proliferation factor 3)
- MDM2 (MDM2 proto-oncogene)
- SKP1 (S-phase kinase associated protein 1)
- SYT1 (synaptotagmin 1)
- ACTG1 (actin gamma 1)
- HMGA1 (high mobility group AT-hook 1)
- GJA1 (gap junction protein alpha 1)
- KLF6 (KLF transcription factor 6)
- PTPN11 (protein tyrosine phosphatase non-receptor type 11)
- NOLC1 (nucleolar and coiled-body phosphoprotein 1)
- NPR2 (natriuretic peptide receptor 2)
- XPO1 (exportin 1)
- DSG2 (desmoglein 2)
- CXADR (CXADR cell adhesion molecule)
- RPL31 (ribosomal protein L31)
- RPL6 (ribosomal protein L6)
- RBM39 (RNA binding motif protein 39)
- DDX1 (DEAD-box helicase 1)
- APPL1 (adaptor protein, phosphotyrosine interacting with PH domain and leucine zipper 1)
- CBX3 (chromobox 3)
- RPL4 (ribosomal protein L4)
- TUBA1B (tubulin alpha 1b)

Set: Capivasertib_A-427
Capivasertib perturbation in A-427 cell line (Tahoe Therapeutics)
